Organism: Homo sapiens
Source: Enrichr library TF-LOF Expression from GEO
Set type: genes differentially expressed after knockdown, knockout, mutation or overexpression of the named gene
Resource: http://www.ncbi.nlm.nih.gov/geo/

Up-regulated or higher (311):
RPN2, SBDSP1, KCTD21, AK5, OPN3, FAAP20, ALDH7A1, ADH5, TJP2, CTNNA1, NR2F2, NLN, NTAN1, MYL9, COPS9, 238162_AT, HLA-B, CCDC180, NDUFA12, ANXA3, KLF2, TXNDC15, PAM, CHRNA4, NDNF,
TLR6, PDZD11, 236173_S_AT, TRIO, PLSCR1, BF447860, SH3BGRL, FBLN1, PODXL, WNT1, PPP1R15A, 215727_X_AT, AA215738, ARPC2, YWHAZ, EFEMP2, SETD1B, THG1L, CCDC80, TRAM1, CCDC97, HNRNPAB, ITPR2, DRC2, PARP10,
AK024173, EP400P1, CEP57, RALGPS2, LOX, MYO5A, NAV1, OTUD7B, BF511322, FADS3, RFTN1, POLRMTP1, BTBD8, NEBL, SCARB2, TRIM8, GNB1, SYNE2, CIMIP5, DPP9, FLII, VEZT, H1-9P, UAP1, ZDHHC21,
IGHV3-48, B4GALT1, MCFD2, ZHX2, RANBP17, GUK1, SLC66A3, EFCAB6, EZH1, OPTN, TUBB2A, NAV3, TMEM98, DBR1, LOC285074, ERCC6L2, ST20-AS1, MALT1, MCMDC2, BC009884, AW015275, UCMA, RNASE4, BF749719, CCN1,
CDC14B, BQ710330, AFTPH, AL833708, FGF2, RASA2, NCOR2, GLTPD2, ETS1, KCTD9, FNBP1, RAB11FIP1, ZNF674-AS1, NPAS4, SYTL4, RPS12, NMT1, ZNF385B, AF147399, GPBP1, GNG12, GK5, PLIN5, BMPR2, ANXA5,
MARCHF4, DEFB124, ACKR3, PFN1, RPL7L1, SYNPO2L, ARPC5, SNX8, PRR5L, MMP24, CCND1, SPMIP2, MORF4, ZNF226, DUSP3, CAP1, SNAP25, ACOT1, GLIS2, PGAM2, CPEB3, AI342132, NECAP2, AGA, AY177672,
USP48, NEMP1, NRDC, OGFRL1, ABCA5, BC021677, CALHM2, MAPK14, SUV39H2, NUMB, KLHDC10, TRAF3IP2-AS1, PDIA2, SNX24, PROSER2, SOCS3, SRGN, FAM24B, NAA80, KIF13A, SLC25A29, PARP16, GP2, MVB12B, PLEKHF2,
AW028759, DNAJC6, MED8, COPB1, AW590038, AACSP1, MRE11, AI871209, AGPAT4, CHCHD7, CCNY, EHMT2, LOC729083, SSR1, RAB4B, TRIP4, STX7, CDC16, CRIM1, PROS1, DNAJC14, TFDP1, MEGF6, AMOTL2, PGRMC2,
CHFR, MCM4, EFEMP1, CAPS2, CAPN7, ZDHHC2, NOLC1, ARRB2, CNN1, HDLBP, LOC644450, AK027173, AW512988, BF739841, SLC35E1, BE466139, TRMT1, SQSTM1, TSEN15, CLCF1, ST7L, LOC100510500, NPHP1, TMEM230, ZYX,
MORF4L2, UBA6, PPP3CC, AA227879, TMEM258, CYP4B1, SORBS2, MESP1, HPS5, UBE2J1, TAFAZZIN, ZCCHC17, FRMD6, ERBB2, MAPT-AS1, GORASP2, MYNN, BIRC2, ADPGK, MARCKS, TBX5-AS1, FAM21D, AA007633, HINT1, SRP54,
VAPB, ZNF638, TPD52, MTARC1, AGO4, EXOG, LOC780529, LOC100288911, PEG3, PCMTD1, RBPMS, 238555_AT, SSR2, CAVIN1, NR2F1, P4HB, PALM2AKAP2, TMOD3, YIPF5, DPY19L4, AIDA, AGXT, IPO5, LY86-AS1, PKD2,
PHLDB2, CD55, SEC24D, UBASH3B, MAP4K5, KCTD2, GPRIN3, AW117181, RNF170, DDX5, BC041358, AI208754, GATM, NEK11, SLC35A1, IDS, SLC25A3, 236883_AT, CTU2, MGLL, AL157466, EZR, TPK1, DEGS1, AI921844,
ILF3, MIER3, BCL2L1, EXT1, ZSCAN2, SLC37A3, MAN2A2, RAD51, DPY30, ATP2B2, TMEFF2

Down-regulated or lower (433):
1556655_S_AT, 207478_AT, 214353_AT, 219054_AT, 239566_AT, 240314_AT, 241979_X_AT, 242420_AT, 242464_AT, 242742_AT, 243390_AT, 244757_AT, AA331548, AA421334, AA601031, AA769202, AA838727, AA917416, ABCC9, ABTB3, ACSS1, ADAM20, ADAMTSL1, ADAT1, ADH1A,
AF085852, AF090918, AF339798, AGR3, AI076370, AI139812, AI147211, AI184810, AI218357, AI242160, AI247798, AI373107, AI417117, AI498395, AI651729, AI693516, AI740763, AI797163, AI807197, AI860775, AI885368, AI949912, AJAP1, AK000024, AK021423,
AK022163, AK022425, AK022464, AK025190, AK025384, AK025924, AK094928, AK095699, AKR1C1, AKT1S1, AL049283, AL049987, AL079294, AL109681, AL110230, AL359058, ALKBH5, ALOX15B, ANKS1B, AP3B1, AP4E1, APBB2, ARHGAP22, ARHGAP24, ARHGEF4,
ARID2, ARID4B, ASH1L-AS1, ATP6V1C2, AU146417, AU146493, AU148006, AUP1, AV650485, AV703843, AW064223, AW080025, AW136378, AW271626, AW290978, AW295338, AW418655, AW440117, AW627953, AW793677, AW972048, AW972881, BC002534, BC020911, BC027347,
BC029835, BC034724, BC034799, BC036310, BC038209, BC038418, BC038788, BC039489, BC040294, BC041456, BC042005, BCL2L10, BE219036, BE465298, BE502902, BE549644, BE644953, BEND5, BEST3, BF224332, BF677084, BG200365, BG292040, BHMT2, BM662646,
BM684993, BMERB1, BQ446762, BRDT, BSDC1, C2orf80, C5orf24, CACUL1, CBX4, CBX5, CCDC106, CCDC185, CCNF, CD5L, CD84, CDC27, CDK17, CEBPD, CHAT, CHPF, CHST11, CLCN3, CLCN4, CLEC4A, CLINT1,
CLNS1A, CMIP, CMTM1, CNNM3, CNOT9, COL1A2, COL9A1, CT83, CYLC1, CYP3A7, CYRIA, DCHS1, DCUN1D1, DDI1, DDX56, DDX6, DGCR12, DHODH, DMRT2, DNASE1, DPAGT1, DPYD, DPYSL3, EDA, EIF1B-AS1,
EML3, ENTPD4, ENTR1, EPB41L5, EPS8L1, ERAP1, ERICH3, ERVMER34-1, ESRP1, ETV6, FAN1, FANCD2, FASTKD1, FHL5, FMNL3, GALNT18, GAS2L2, GFER, GJB3, GJC1, GPATCH1, GPR88, GSDME, GSTM3, GTF2F1,
GTF2H5, H4C10P, HBA2, HCP5, HEPACAM2, HSPB8, IFI16, IFNA14, IL36R, ING5, INKA2, INO80D, INVS, IRX4, ISCA1, ITGA7, ITGA9, ITGB6, KAZN, KCNB2, KDM4B, KIAA1654, KIR2DS1, KLHL41, KMT2A,
KPNA6, KRR1, KRTAP1-5, LCP2, LHX3, LILRB1, LIMK2, LINC00486, LINC00564, LINC00588, LINC00847, LINC00851, LMNTD1, LMO2, LOC100129603, LOC100130700, LOC100289366, LOC100291393, LOC100505622, LOC100506002, LOC100506966, LOC100507511, LOC100508342, LOC100509139, LOC283070,
LOC283454, LOC283693, LOC284801, LOC346887, LOC375196, LOC399491, LOC643837, LOC728855, LOC729291, LOC730631, LONRF3, LPAR3, LRG1, LRMDA, LRRC52, LUC7L3, LUZP1, M1AP, MAGEB18, MAGI1, MCTP1, MCTS1, MED6, MEF2A, MEIS1,
METTL21EP, METTL6, MGAM, MGC15885, MLLT10, MMRN1, MRI1, MRPL35, MRPS25, MUC13, MXD4, MYL10, MYLK3, N64867, NABP2, NDUFB5, NECTIN1, NEK1, NFS1, NFX1, NKD1, NME9, NOP16, NPAS3, NPSR1-AS1,
NR2C1, NSFL1C, NSUN4, NUDT7, NUFIP2, NUMA1, OXR1, PAFAH1B2, PAG1, PAX5, PCBP2, PCSK7, PDCL, PDE4DIP, PEX5L, PHC2, PHF20L1, PI4K2B, PITPNB, PODNL1, POLR1E, POU5F1P4, PPIF, PPM1L, PPP6R1,
PRF1, PRO1880, PTGIS, PTPN18, PXK, QTMAN, R30807, R44974, R48991, R97781, RAB3A, RBMS3, RELCH, RETREG1, RFC3, RFESD, RITA1, RNF128, RNF14, RNGTT, RPP14, RPS6KB2, SACK1A, SACK1F, SAMD14,
SCAMP1, SCARB1, SGSM1, SH3PXD2A-AS1, SHISA3, SLAIN2, SLC10A7, SLC13A1, SLC14A1, SLC25A34, SLC25A38, SLC25A39, SLC35H1, SLC60A2, SLC6A8, SNAI3, SNRNP200, SNX21, SOAT2, SPEG, SPHK2, SPMIP3, SPRY4-IT1, SQLE, SRSF8,
SSX2IP, STK33, STN1, STUB1, SYNCRIP, TAF5L, TAP2, TBC1D9B, TBX1, TESC, TGS1, THBD, TIGD7, TINAG, TLE6, TMC7, TMEM266, TMEM33, TNFRSF10A, TNKS, TNKS2, TOX4, TPI1, TPPP2, TPTE2P2,
TRDV3, TRIM14, TRMT44, TRPT1, TSNAX, TTTY13, TUT7, U00944, UBE2R2, UBE3D, UBXN10, UGGT2, UHMK1, ULBP2, USP42, VDR, VPS18, WASF3, WDR77, WWC2, XYLB, YRDC, YTHDF1, ZDHHC13, ZDHHC18,
ZDHHC22, ZFAND6, ZFP28, ZNF583, ZNF76, ZNF79, ZNF800, ZNF821

Gene list: yap1 18413746 mcf10a gof human gpl570 gds3220
Study: GDS3220
